Set: AE-15-KH69_0.1uM
Species: Homo sapiens
Database: Harmonizome dataset NIBR DRUG-seq U2OS MoA Box Gene Expression Profiles
Description: Dose=0.1uM, CyPPA, Small Conductance SK(Ca) 2.3 (SK3, SKCa3, hKCa3) Channel Activators targeting KCNN2, KCNN3 (Novartis, 909822)
Link: https://pubchem.ncbi.nlm.nih.gov/compound/909822
Set type: drug perturbation
Association: gene-drug perturbation associations by differential expression of gene following drug perturbation
Measurement: gene expression by RNA-seq

Increased expression (11):
NCAPD2 RPL18A SERP1 RPS18 SEMA4A APRT EIF3I ANO9 UBE2C RERGL SSR4

Decreased expression (7):
- USP14 (ubiquitin specific peptidase 14)
- SSC4D (scavenger receptor cysteine rich family member with 4 domains)
- PPCDC (phosphopantothenoylcysteine decarboxylase)
- NME1-NME2 (NME1-NME2 readthrough)
- ARGLU1 (arginine and glutamate rich 1)
- ANKH (ANKH inorganic pyrophosphate transport regulator)
- DHRS2 (dehydrogenase/reductase 2)
